Organism: Homo sapiens
Source: Enrichr library RNAseq Automatic GEO Signatures Human
Set type: genes differentially expressed between conditions of a GEO RNA-seq study

Up-regulated or higher (250):
AC004951.5, AC006449.1, AC006449.2, AC012513.4, AC013264.1, AC093616.4, AC136352.3, AC140076.1, ACCS, ADGRG3, ADORA2B, ANKRD27, AP1S1, APOO, AQP9, AR, ARHGAP19-SLIT1, ARHGAP24, ARID5B, ARL15, ATP13A4, ATPSCKMT, B4GALNT1, B9D1, BMP4,
C10orf95, C19orf38, C1orf162, C1QTNF7, C20orf96, C3orf86P, C6orf52, C7orf25, CASTOR1, CCDC107, CCDC121, CCDC22, CCL20, CCNJP2, CCR3, CCT8P1, CD86, CENPA, CHP1, CLEC12A, CLSTN3, COL23A1, COL4A4, CORO1B, CRYBG2,
CTA-963H5.5, CTD-2583A14.10, CTSW, CYBA, CYSTM1, DDX3P1, DIRC3, DNAJC25-GNG10, DPYSL4, DUXAP9, EDN3, EPS8L2, FAM86EP, FARS2, FAT2, FBXL9P, FGR, FKBP1B, GDI1, GNLY, GOLGA8M, GOLIM4, GSTA4, H1-2, H1-3,
H1-4, H2BC11, H2BC9, H3C10, H4C12, H4C14, HBA1, HCAR3, HDC, HDHD3, HIBADH, HLA-DMB, HLA-DRB4, HMSD, HSP90AA6P, HSPE1P28, HTR1DP1, IFNL1, IGHV1OR15-1, IGSF9B, IL18RAP, KCTD14, KCTD4, KIR2DL4, KIT,
KLHL22, KMT5A, KPNA2, KRT18P57, LBR, LCP1, LIMCH1, LL22NC03-80A10.6, LMF1, LPCAT3, LRRC20, LRSAM1, LST1, MAOB, MAP3K6, MB21D2, MEI1, MEIS1, MICE, MINAR1, MIPEP, MIR1199, MMD, MRAP, MYO6,
NAA40, NAMPTP1, NCAM1, NINL, NPC2, NT5CP1, ORM2, PANX1, PCYT2, PDCL3P4, PDE8B, PDLIM1, PERM1, PHC1P1, PIK3AP1, PIP4K2A, PLD2, PLEK, PLTP, PLXDC2, POC1B-GALNT4, POLB, POU5F1P4, PPT1, PRKAR1B,
PRKXP1, PRSS21, PRSS30P, PSAP, PSMC1P1, PXMP2, RAB15, RAB23, RABL2A, RBFOX2, RGS5, RHEBL1, RNASE6, RP11-109L13.1, RP11-216M21.1, RP11-294C11.4, RP11-294C11.5, RP11-347C12.12, RP11-354B3.1, RP11-365H23.1, RP11-460E7.8, RP11-514P8.6, RP11-564D11.3, RP11-577H5.5, RP11-640B6.1,
RP11-762I7.5, RP11-849F2.7, RP11-927P21.7, RP13-93L13.2, RP4-682C21.2, RPL18P10, RPL39P36, RPL5P13, RPL5P23, RPS12P20, RPS12P27, RPSAP41, RPSAP6, RTEL1-TNFRSF6B, RTKN, SACM1L, SAMD11P1, SAMD3, SAPCD1, SCAND1, SCRN2, SELENOW, SEPTIN10, SERPINB8, SIX5,
SLC17A3, SLC22A15, SLC25A13, SLC25A35, SLC29A3, SLC31A2, SLC39A4, SLC4A4, SLC9A9, SNRPGP5, SNX8, SOAT1, SOCS2, SPAG8, SPRY2, SPRY4, ST13P15, STK10, STX8, SURF2, SUSD2, TAF7L, TAS2R12P, TBC1D19, TBC1D3L,
TBKBP1, TDRD15, TEN1, THY1, TMEM107, TNFSF8, TPM3, TPM3P6, TPMTP1, TRGV5, TUBA4A, TVP23C-CDRT4, TYROBP, UPK3BL1, VMO1, VSIG10L, WARS2, WDFY3, WDR54, XRCC1, ZBTB45, ZFP36L1, ZFP57, ZNF132, ZNF668

Down-regulated or lower (250):
CTAGE6, RP11-434D12.1, PCDH9, ADO, TNK2, NPNT, PPP1R8, IGFBP7, DYRK1B, C5orf58, HERC2P10, AC009120.3, KLF13, TMEM255A, RP4-814D15.2, PLG, STOX2, SOD1P1, RPL7L1P12, AC104534.3, SAMD4A, TSPYL5, CLIC5, REEP4, KASH5,
CTAGE4, KLHL13, BUD13P1, TM4SF20, SLC16A12, FAM194C, CTD-2021K4.1, PPIAL4E, RP11-619A10.1, TACO1, ZNF541, CCDC102A, ZNF792, AC073072.1, F8A1, AMY2B, HAS2, MTND4P12, CCDC74A, QPCT, AC092066.6, ABHD17B, ZNF777, ZNF300, PRICKLE1,
RP11-452N17.1, CTBP2, RPS12P26, PDPR, AC010733.5, CNOT3, MTND4P24, CHIC2, PLGLB2, OR7E94P, BBOF1, ACMSD, GPM6B, AC018804.6, MTND2P40, POF1B, RP11-673D15.7, NANOGP5, RNF130, MARCHF3, PIERCE2, RP11-430L17.1, ARL5A, RP11-163E9.2, NODAL,
TXNDC16, RP5-1120P11.4, HOXA7, NAP1L3, SLC36A4, FSTL1, ZNF30, FSBP, JTBP1, HTRA4, CH507-9B2.9, UBE2V2P2, DCST2, S100B, LCT, AC007325.4, CRACDL, ICOS, TCAF2, GLDC, ZNF69, ZNF764, RPL29P14, TUBB4BP2, IL24,
AC069063.2, TSLIG3B, KIAA0513, RYBP, RP11-635N19.2, BRCC3P1, BX004987.1, RPL23AP63, SESN3, LRRC39, RP11-307N16.6, LIPH, RPL21P44, ATP4B, RPL21P119, NEUROD2, CH17-472G23.2, RP11-56M3.1, MAB21L3, C1orf116, YPEL2, KRT10, PRPH2, AC009963.3, RP11-322D14.1,
ADPRS, RP11-760D2.13, RPS2, ZNF704, CKAP4, RPS4XP1, EEF1A1P11, FAM43A, PM20D1, AC026954.6, SNX25P1, RP1-315G1.1, AC079753.4, RPS15AP6, NAALAD2, SLC16A6, NFATC1, PLAAT2, KLHL5, TAS2R64P, TPRXL, MAP10, GCNT4, HIC2, NUTM2D,
NPM1P9, SAXO2, BOD1, RP1-308E4.1, AL023875.1, ARHGEF35, PABPC3, PDGFB, AP001052.1, MTND6P4, RP5-966M1.7, ADGRE2, CPB2, ZFYVE26, EIF2S2P3, CHST10, GABRE, MTCO3P22, VEGFA, RPL7P9, ZNF302, MTRNR2L11, RP11-576C12.1, DNAH1, OTUD7A,
AKAP17A, CAMSAP2, RP11-577H5.1, RPL9P30, ANKRD20A8P, ZNF678, RP11-889L3.1, DUSP16, VSTM1, FRAT2, SPSB1, MBD2, FCGBP, EEF1A1P30, GJB7, DNAJC5G, TAF1C, TRIM4, HMGB1P5, FMN1, PTPMT1, RP11-367G18.2, FBL, FAM8A1, C6orf163,
TSHZ1, HLA-L, CTSO, RBM15B, MSX1, CHRNA10, SERTAD4BP, ALPK1, AP000350.6, FAM13C, MAPK8, RP4-635A23.4, RP11-353N4.5, MRPL40P1, SGIP1, SMAD9, HOMER1, CD47, NLGN3, COL10A1, PARVB, MTRNR2L1, HLA-DOB, MTND1P23, USF1,
NKD1, ERRFI1, EPB41L3, MTATP6P1, RIF1, RPS4XP22, PPP1R14B, ZBTB44, RPL5P1, HNRNPA3P6, RPL9, RFPL3S, RP1-228P16.7, SUGT1P2, RP11-152C15.1, TEPSIN, PEX7, HAL, ZNF618, POM121C, BCRP3, AKAP5, RP11-217O12.1, ATP6V1C2, PAICSP1

Set: Ilc2S Primary Vs Il-1B-Primed GSE72460 1
Study: GSE72460
